Organism: Homo sapiens
Source: Harmonizome dataset NIBR DRUG-seq U2OS MoA Box Gene Expression Profiles
Set type: drug perturbation
Association: gene-drug perturbation associations by differential expression of gene following drug perturbation
Measurement: gene expression by RNA-seq

Increased expression (11):
- MYL6 (myosin light chain 6)
- SERP1 (stress associated endoplasmic reticulum protein 1)
- RPL32 (ribosomal protein L32)
- RPS10-NUDT3 (RPS10-NUDT3 readthrough)
- RPLP2 (ribosomal protein lateral stalk subunit P2)
- TGFB1I1 (transforming growth factor beta 1 induced transcript 1)
- UBE2C (ubiquitin conjugating enzyme E2 C)
- NTMT1 (N-terminal Xaa-Pro-Lys N-methyltransferase 1)
- KRT18 (keratin 18)
- RACK1 (receptor for activated C kinase 1)
- RPL11 (ribosomal protein L11)

Gene list: BD-60-XA25_0.01uM
Dose=0.01uM, N-[5-(7-chloro-1-propylbenzimidazol-2-yl)pyridin-2-yl]-6-methylpyridin-3-amine (Novartis, 68722459)
Link: https://pubchem.ncbi.nlm.nih.gov/compound/68722459
